Organism: Homo sapiens
Source: Harmonizome dataset Carcinogenome Chemical Perturbation Carcinogenicity Signatures
Set type: small molecule perturbation
Association: gene-small molecule perturbation associations by differential expression of gene following small molecule perturbation
Measurement: gene expression by L1000 assay

Increased expression (23):
P4HTM BACE2 BAX CNPY3 USP6NL INPP4B TXNRD1 SNX11 ABHD4 UGDH MAST2 PRKCH CCNA1 ABCC5 GCLM MYC PTDSS1 TOB1 ABCF3 HLA-DRA ABCB6 TRIM16 CMTM6

Decreased expression (10):
- LAP3 (leucine aminopeptidase 3)
- TSPAN4 (tetraspanin 4)
- PTPN1 (protein tyrosine phosphatase non-receptor type 1)
- MCUR1 (mitochondrial calcium uniporter regulator 1)
- GBP1 (guanylate binding protein 1)
- MT1X (metallothionein 1X)
- RHOB (ras homolog family member B)
- ZNF219 (zinc finger protein 219)
- SALL2 (spalt like transcription factor 2)
- DBNDD2 (dysbindin domain containing 2)

Set: CRCGN015_HEPG2_48H:B15
hp163 perturbation at 48 h in HEPG2 (Carcinogenome)
